Organism: Homo sapiens
Source: Enrichr library HDSigDB Human 2021
Set type: gene signatures collected for Huntington's disease research
Resource: https://www.hdinhd.org/

Genes (352):
BCAT1, CHMP1B2P, SPX, ACOT7, CASTOR2, DNM2, ARMCX4, PAM, SHH, CLNK, ISOC1, RAB6C, ZNF618, RNF14, PEG13, PURB, FAM20C, BLCAP, NNMT, MID2, ELMO1, IGSF3, KCNIP1, RPS6KA6, PTTG2,
LRP12, GNG4, MYO16, SH3RF3, PRRT4, BAIAP2L2, USP13, MAPK9, TSPYL4, SETD7, DPYSL5, NAP1L3, GRIK2, PTPN20, EIF4A2, NAP1L5, FRMD7, TOX2, PAFAH1B3, FAIM2, RIMKLB, DYNLL2, LYSMD4, SCN5A, TTC39A,
KLHL29, CAMK2D, NECTIN4, PPP1R2B, HRH2, TRIM62, SLC35D3, COL19A1, ANKRD55, TMEM53, RTL8C, SYNPR, OXTR, PIP5KL1, SLC27A2, TMEM91, EEPD1, RACGAP1, HMGB3, COL25A1, RPP25, ARMCX2, DCAF7, ZNF385B, PCDHA6,
KRT72, PWWP3B, SOCS5, CNTN5, CNTNAP3, ADAR, DLX2, ELAVL2, CHMP1B, SLC5A7, KCNH2, BEAN1, RTL8A, CYGB, SLC39A6, DLX6, SFRP2, NPAS1, STK32A, STEAP2, TRIM67, MARCHF9, TNFSF13B, NECAB2, LIMK1,
EMC9, LYPD6, PPP1R26, FLOT1, RELN, KLHDC2, MYPOP, TNNT1, CELF6, ANK1, UBXN2A, NRIP3, SLC9A7, VASH2, GFPT2, KCTD6, MAPK8, RHBDL1, ANKRD34B, ADAMTS17, HDAC9, SAMD14, MAP3K9, USP29, PCDHB3,
AGTPBP1, SLC9A6, SLN, ALG2, CDH7, DIRAS1, VSTM5, OSBPL8, SEMA6C, HTR3A, LHFPL5, KLHL32, SNX31, NPY, TACR1, OBSL1, RXRA, GRIP1, IGLON5, UBFD1, GOT2, IGSF10, SLC5A6, GRIA4, NALCN,
MINDY2, MCF2, KCNA3, PPP1R2P1, NECAB1, NKRF, EPB41L1, PPIF, CASTOR3P, GRIK1, DLEU7, PODXL2, PTTG1, MME, CIB2, CNTNAP3C, FGF11, TMEM65, CNTNAP3B, B4GALT5, CNR1, DNAJC5, GAD1, ARAF, AFAP1,
PLXNA3, SLC35G2, CALCA, RAB3B, PCDHB6, PTHLH, KCND3, NEB, WIF1, CLRN1, DPYSL4, PEG3, RESP18, UBASH3B, CRHBP, GPR176, SCN9A, HMGCLL1, SPCS3, SP9, SP8, EVL, RXFP1, COPRS, CUL7,
SARM1, CIDEA, HDAC6, ARX, HDGFL3, SLC8A3, SV2A, NETO1, CILP2, SLC41A3, DNM3, PLEKHD1, MRAP2, CALB2, GABARAPL3, ALK, PLEKHB2, LDOC1, RBP4, NRTN, PARM1, PITPNM1, BTBD2, PM20D2, NUDT10,
ARRB1, ZFP57, TRAV5, SYNDIG1L, KCTD8, LHFPL3, OPTN, HTR2C, ELOVL4, KRT73, ARNT2, MICU3, GIPC2, EGLN3, FGF18, SAMD10, PTTG3P, RAB6D, FOXRED2, HROB, SLC25A3, SLC10A4, GNL3L, SHISA9, MYO3B,
MIR100HG, MAGI1, PCLO, GNAS, WDR6, MAGEE1, PCDHA8, KANTR, FLRT3, PLPPR1, DNAJC6, TOX3, NXPH1, COX7B, CACNG5, SOX1-OT, ITGA3, ZBTB16, PDXK, TCF4, MYH13, MGAT5B, VSTM2A, CDS2, CRABP1,
GAD2, PTGER2, FSTL5, RAB6A, SST, DNAJC27, ARHGAP24, GLDN, HEXIM2, ECE2, RXFP3, VWC2, DLX1, PPM1H, TTC39B, TCERG1L, COL26A1, RASSF5, ENTPD3, CCNH, MAGED2, FAM216A, POLR2M, LANCL3, EFCAB15P,
AKAP7, MAP7D2, GPR3, ADGRA1, BMP3, GNL1, SLC1A6, TMEM132E, APBA1, CNTN4, SEMA4G, GRPR, GABARAPL1, KCNC1, C1QL1, HTR5A, SLC7A3, PTPRO, ACHE, OXR1, SNX16, ANKRD6, KCNMB2, PAPPA, ELFN1,
PRMT2, ZNF385A, EME2, USP28, IMPACT, RHOV, BAIAP3, DLX6-AS1, PANX1, PNOC, THSD7A, PPP1R2, DNAJC12, NUDT11, POMGNT2, TRMT9B, PEBP1, SLC32A1, CXADR, SHD, XKR6, RTL8B, DLAT, RUFY3, NGF,
LIG1, HMGA1

Gene list: Interneuron-enriched Genes PMID25700174
Study: PMID:25700174
